S-Adenosyl-L-methionine (disulfate tosylate)_J82
Homo sapiens, Harmonizome dataset Tahoe Therapeutics Tahoe 100M Perturbation Atlas

S-Adenosyl-L-methionine (disulfate tosylate) perturbation in J82 cell line (Tahoe Therapeutics)

Set type: drug perturbation
Association: gene-drug perturbation associations by differential expression of gene following drug perturbation
Measurement: gene expression by RNA-seq

Increased expression (100):
- PABPC1 (poly(A) binding protein cytoplasmic 1)
- INTS6 (integrator complex subunit 6)
- NAV2 (neuron navigator 2)
- TRIO (trio Rho guanine nucleotide exchange factor)
- TLE4 (TLE family member 4, transcriptional corepressor)
- POTEF (POTE ankyrin domain family member F)
- IGFBP3 (insulin like growth factor binding protein 3)
- EXT1 (exostosin glycosyltransferase 1)
- ABI3BP (ABI family member 3 binding protein)
- DEK (DEK proto-oncogene)
- MARCKS (myristoylated alanine rich protein kinase C substrate)
- SMAD3 (SMAD family member 3)
- SLIT2 (slit guidance ligand 2)
- FLNA (filamin A)
- RAB7A (RAB7A, member RAS oncogene family)
- ZSWIM6 (zinc finger SWIM-type containing 6)
- HSPH1 (heat shock protein family H (Hsp110) member 1)
- NDRG1 (N-myc downstream regulated 1)
- RPL35A (ribosomal protein L35a)
- SPTAN1 (spectrin alpha, non-erythrocytic 1)
- NCOR2 (nuclear receptor corepressor 2)
- VIM (vimentin)
- RNF213 (ring finger protein 213)
- PPP1R10 (protein phosphatase 1 regulatory subunit 10)
- KRT7 (keratin 7)
- HSPD1 (heat shock protein family D (Hsp60) member 1)
- ASAP1 (ArfGAP with SH3 domain, ankyrin repeat and PH domain 1)
- PLEC (plectin)
- ABL2 (ABL proto-oncogene 2, non-receptor tyrosine kinase)
- DLG1 (discs large MAGUK scaffold protein 1)
- PTPRG (protein tyrosine phosphatase receptor type G)
- ACTG1 (actin gamma 1)
- TIMP2 (TIMP metallopeptidase inhibitor 2)
- HNRNPH1 (heterogeneous nuclear ribonucleoprotein H1)
- VCL (vinculin)
- PCBP2 (poly(rC) binding protein 2)
- AGAP1 (ArfGAP with GTPase domain, ankyrin repeat and PH domain 1)
- FUS (FUS DNA/RNA binding protein)
- CRIM1 (cysteine rich transmembrane BMP regulator 1)
- GOLGB1 (golgin B1)
- COL5A1 (collagen type V alpha 1 chain)
- KTN1 (kinectin 1)
- CCDC80 (coiled-coil domain containing 80)
- MYOF (myoferlin)
- TEAD1 (TEA domain transcription factor 1)
- COL7A1 (collagen type VII alpha 1 chain)
- PRKDC (protein kinase, DNA-activated, catalytic subunit)
- NEDD4L (NEDD4 like E3 ubiquitin protein ligase)
- CMIP (c-Maf inducing protein)
- HSPA9 (heat shock protein family A (Hsp70) member 9)
- PLSCR1 (phospholipid scramblase 1)
- ANKRD11 (ankyrin repeat domain 11)
- TPM1 (tropomyosin 1)
- UBAP2 (ubiquitin associated protein 2)
- SAMD4A (sterile alpha motif domain containing 4A)
- FNIP1 (folliculin interacting protein 1)
- SFPQ (splicing factor proline and glutamine rich)
- RND3 (Rho family GTPase 3)
- MYH9 (myosin heavy chain 9)
- SRRM2 (serine/arginine repetitive matrix 2)
- HUWE1 (HECT, UBA and WWE domain containing E3 ubiquitin protein ligase 1)
- MAP4 (microtubule associated protein 4)
- HSP90AA1 (heat shock protein 90 alpha family class A member 1)
- VEGFA (vascular endothelial growth factor A)
- DSCAM (DS cell adhesion molecule)
- KDM4C (lysine demethylase 4C)
- EEF1A1 (eukaryotic translation elongation factor 1 alpha 1)
- SHB (SH2 domain containing adaptor protein B)
- ABCA1 (ATP binding cassette subfamily A member 1)
- ATXN1 (ataxin 1)
- IARS1 (isoleucyl-tRNA synthetase 1)
- DNAJA1 (DnaJ heat shock protein family (Hsp40) member A1)
- TUFT1 (tuftelin 1)
- DYNC1H1 (dynein cytoplasmic 1 heavy chain 1)
- BRD4 (bromodomain containing 4)
- HIVEP2 (HIVEP zinc finger 2)
- BRD2 (bromodomain containing 2)
- DOCK5 (dedicator of cytokinesis 5)
- DST (dystonin)
- UBR5 (ubiquitin protein ligase E3 component n-recognin 5)
- CREBBP (CREB binding lysine acetyltransferase)
- MYO1E (myosin IE)
- PTK2 (protein tyrosine kinase 2)
- GNB1 (G protein subunit beta 1)
- ERBIN (erbb2 interacting protein)
- TENM3 (teneurin transmembrane protein 3)
- RASAL2 (RAS protein activator like 2)
- RPL7A (ribosomal protein L7a)
- ASPH (aspartate beta-hydroxylase)
- PRRC2B (proline rich coiled-coil 2B)
- VAV2 (vav guanine nucleotide exchange factor 2)
- PACS1 (phosphofurin acidic cluster sorting protein 1)
- STC2 (stanniocalcin 2)
- SND1 (staphylococcal nuclease and tudor domain containing 1)
- EIF4G3 (eukaryotic translation initiation factor 4 gamma 3)
- SQSTM1 (sequestosome 1)
- CEMIP2 (cell migration inducing hyaluronidase 2)
- LPP (LIM domain containing preferred translocation partner in lipoma)
- MSN (moesin)
- SEPTIN9 (septin 9)

Decreased expression (100):
SERPINE1, MT2A, FTH1, NAMPT, HSPA5, PLOD2, LDHA, B2M, DCBLD2, HLA-A, RAI14, CXCL8, HLA-B, LOC112694756, HMGB2, ATP13A3, ZNF841, BZW1, PGK1, SET, ENO1, OSMR, CD44, HIF1A, ITGB1,
NFKBIZ, FNDC3B, HLA-C, SOD2, BASP1, IFI6, RPS3, ANGPTL4, B4GALT5, RBMS3, FN1, ANKRD10, IL6ST, CDK17, KLF6, RPL12, RPL26, F3, PHLDB2, NRIP1, RACK1, RAD21, CD59, ARL6IP1, NPPB,
PALM2AKAP2, MARCHF6, NT5E, AKAP12, NEK7, TUBB4B, TMEM41B, TNIP1, RPL30, MYL6, GOLT1B, RAP1B, FAM162A, TNFAIP3, KIF5B, TOP2A, TPI1, SEC61A1, RNF168, PTBP3, ARPC2, UBA6, HSP90AB1, TMSB10, SEC22B,
SUB1, RASA2, ZEB2, RRM1, DNAJC5, NPEPPS, RPL11, ETS1, RPS12, GLIS3, FOXP1, SSR1, RPS17, OLR1, CCL5, NACA, RPL35, DTNA, CANX, ABI2, ERRFI1, CALM3, TPM3, PDCD10, RAB8B
